BA-38-XM43_1uM
Homo sapiens, Harmonizome dataset NIBR DRUG-seq U2OS MoA Box Gene Expression Profiles

Dose=1uM, Paxilline targeting KCNMA1, KCNMB1 (Novartis, 105008)

Link: https://pubchem.ncbi.nlm.nih.gov/compound/105008
Set type: drug perturbation
Association: gene-drug perturbation associations by differential expression of gene following drug perturbation
Measurement: gene expression by RNA-seq

Decreased expression (1):
TBC1D13
